# TRPC4AP

Organism: Homo sapiens
Source: CM4AI KOLF21J CRISPRi Gene Perturbation Atlas, Harmonizome

Up-regulated genes (205):
ABHD13, ABL2, ADAMDEC1, ADAMTS15, ADAMTSL2, ADAMTSL5, ADCY8, ADGRA1, ADGRG3, ADPRHL1, AHCTF1, AKAP14, AKT1S1, ALG10B, ALOX15B, AMH, ANAPC11, AQP3, ARHGEF33, ARL14EPL, ARRDC5, ASH1L, BATF, BMP3, C11orf91,
C1orf116, C22orf31, CATIP, CATSPERT, CBLN3, CCDC83, CD160, CD163, CD3D, CD48, CD99L2, CDC50A, CDK2, CDK5R2, CERS3, CFHR3, CHODL, CHST3, CIMIP6, CLDN22, CLEC4G, CNNM1, COL20A1, COMP, COX8C,
CTAGE15, CTSO, CUTA, CXCR6, DAW1, DENND6B, DES, DIO2, DMBX1, DSG3, DTHD1, DUSP12, EIF2S3B, ELFN2, ELOA2, ERAP2, ERN1, FAM3D, FPR1, GAD1, GATA4, GFRA3, GGN, GGTA1, GMFG,
GOLGA5, GOLGA8K, GPBAR1, GPD1, GPR151, GPR26, GRIN3A, GSTA1, GTF2H1, H1-0, H4C14, H4C3, HCK, HGD, HORMAD1, HSF5, HSPE1, IFI35, IFITM10, IL1B, IL36R, IL7R, ITGA10, KCNJ4, KIZ,
LACTBL1, LGALS14, LIMCH1, LRRC15, LRRC25, LRTM3, LTBP4, LY86, MAPT, MARCHF8, MBOAT4, MMRN1, MRTFA, MS4A12, MSMP, MYL10, MYLK3, MYOM3, NELL1, NHERF4, NIPAL4, NPPA, NPR3, ONECUT3, OPTC,
OR10A2, OR2A1, OSTN, PAPOLB, PCDHB10, PCDHGA3, PIGN, PLEKHN1, PLG, PLIN1, PLLP, PMP2, PNPLA2, PRODH2, PRPF38B, PRPH, PRR23A, PRR29, PRR35, PRXL2A, PSORS1C1, PTGS1, PTGS2, RAB44, RAX2,
RBBP8, RBM25, RERGL, RETN, RFTN2, RGS8, RPL13, RPL4, RSKR, SACK1A, SERBP1, SERPINA10, SERPINI2, SGCA, SH3GLB1, SHISA3, SHOX2, SIM2, SLC10A6, SLC22A25, SLC40A1, SLC5A9, SLC6A13, SLCO2B1, SMKR1,
SPAAR, SPAG6, SPMIP11, SSTR5, STX10, SYNGR4, TAL2, TAS1R1, TBC1D10C, TBXT, TCIM, TET1, TG, THBD, TMEM121, TMEM150B, TMEM80, TOMM40L, TRIM9, TVP23A, ULBP3, VAX2, VCX3A, VEGFD, VTCN1,
ZACN, ZC3HC1, ZNF132, ZNF831, ZNF841
